Set: Locuses With Increased DNA Methylation In Parietal Lobe Region Of HD Vs Control GSE72778
Species: Homo sapiens
Database: Enrichr library HDSigDB Human 2021
Study: GSE72778
Set type: gene signatures collected for Huntington's disease research
Resource: https://www.hdinhd.org/

Genes (71):
CNTNAP2, SLN, WDR90, NPY, HS6ST2, SOX18, DNAJC8, KCTD5, REV3L, TSPYL5, IER3, ESYT2, PGRMC1, SLC25A44, GNAO1, ASTN1, MIR488, ART5, NFIC, MAP2K1, XK, FXYD7, SACK1B, SCGN, ADGRL3,
NMNAT3, CD99L2, RNF39, MAPT, GCAT, IREB2, FABP3, PTPRN2, CTNNA2, HOXA4, SLC25A5, WNT6, EMP3, DDO, EBF3, BAALC, DDX3Y, RFTN1, TSEN15, LINGO3, TTC23, ADCK2, FMC1-LUC7L2, ZNF185, PADI2,
SLC8A1, DLL1, C1QL1, DPYSL4, L3HYPDH, CLPTM1, ZC3H18, NCOR2, TRIOBP, SFRP5, CFAP251, SNRNP40, LDOC1, STEEP1, IGF2, FMC1, DIO2, IGF2-AS, B3GNT3, USP27X, ZNF275
